# Dexamethasone-300 mg/kg in Corn Oil-Rat-Kidney-3d

Organism: Rattus norvegicus
Source: Enrichr library DrugMatrix
Set type: genes differentially expressed in rat or human cells and tissues after a compound
Resource: https://ntp.niehs.nih.gov/drugmatrix/

Up-regulated or higher (320):
Rps8, Acsl1, Psmc1, Pxmp4, Acss2, Pnpla2, Adh1c, Atp6ap2, Vmp1, Nupr1, Lamp2, Tns1, Rbm10, Psmd12, Swi5, Dgat2, Hsd17b12, Manba, Cdkn1a, Mfn2, Slc22a1, Lrp2, Gldc, Adam15, Hprt1,
Uqcrh, Vdac2, Ak3, H1f0, Gsta2, Rack1, Ndufb7, Acaa2, Pck1, Vnn1, Itm2c, Eps8, Acp2, Decr1, Gstm1, Fhl1, Ldhd, Mrps7, Esd, Slc4a4, Cldn3, Fam120a, Slc25a25, Atp6v1h, Gars1,
Tspan3, Cib1, Cyp3a23-3a1, Ftcd, Mapk6, Ldhal1, Rpl23, Slc16a1, G6pc1, Gnmt, Rheb, Degs1, Sephs1, Ibsp, Hnrnpk, Tacstd2, Slc2a2, Atp5mf, Wdr12, Epcam, Dpp7, Tmem14c, Rnpep, Slc25a4, Dhdds,
Defb1, Shmt2, Gclm, Ak4, Septin4, Fdft1, Man2c1, Dynll1, Cdkn1c, C1qb, Trak1, Plekhb2, S100a9, Odc1, Wls, Idh3g, Hp, Cyp4a8, Enpep, Acadl, Slco1a8, Raly, Tmem252, Klk1b3, Ndufv2,
Cox7b, Rab11fip5, Cpt1b, Ldha, Slc37a4, Cdhr5, Plpp3, Bckdk, Ipmk, Ppp2ca, Sptbn1, Ccn2, Rbis, Wdr13, Slc38a3, Creg1, Cebpd, RT1-DMb, Usp20, Slc3a2, Tor1b, Rpsa, Ugp2, Slc22a19, Acadm,
Pmvk, Kctd1, Tmed9, Fbp1, RT1-DMa, Chmp5, Abcb10, Rarres2, Uggt1, Mmp14, Psmd6, Immt, Tgoln2, Lamp1, Macroh2a1, Chchd4, Gal, Arhgap27, Nlrp6, Slc27a2, Gbe1, Rps19, Gipc1, Fkbp5, Dsp,
Cdh1, Cr1l, Farsb, Lyz2, Rps20, Ethe1, Wbp1l, Copa, Mrfap1, Cd36, Spp1, Ovca2, Ostf1, Glycam1, Gamt, Rps6, Igfbp3, Alkbh3, Etnk1, Tmed2, Samm50, Rnf7, Ap2m1, Slc7a12, Gpx3,
Txnip, Hip1r, Atp6v1a, Rpl10a, Alb, Comt, Litaf, Rab17, Ndrg1, Nherf1, Upb1, Egln1, Tgm2, Lrpprc, Rab11a, Tdrd3, C1qa, Slc31a2, Mif, Ezr, Tmem82, Spsb1, Acaa1b, Ndfip1, Akr1c14,
Cp, Uap1l1, Pdia3, Usp2, Ndufb10, Txndc12, Slc7a7, Cubn, Depp1, Tfrc, Akr1b1, Fahd2a, Bckdhb, Pttg1ip, Stx18, Cryab, Hacl1, Mettl3, Gnptg, Mrps35, Capg, Arfgap3, Dcn, Ip6k1, Ppp1r3c,
Fabp1, Atp1b1, Pgam1, Tsc22d3, Bsg, Smim7, Fam20c, Retsat, Clcnka, Unc50, Sypl1, Ggh, Rida, Sult1a1, Sec11a, Snn, Cisd3, Tmed10, Emc3, Pts, Papolb, Btbd2, LOC679725, Aldh3a2, Pld1,
Lcn2, C1qc, Stmn1, Ddc, Stard10, Ppp1cb, Rps10, Prodh1, Ubqln1, Aqp4, Gp2, Golga7, Serping1, Smpd1, Ahcy, Hk1, Tpt1, Arrdc1, Irak2, Arl6ip5, Rpl10, Snrpel1, Fgl2, Hspe1, Uso1,
Timm10, Cyb5b, Ppdpf, Lgals3, Vwf, Use1, Rps15, Itgb1, Siral2, Hspa4, Pnp, Tmed4, Wsb2, Pex11a, Nedd8, Napa, Tst, Psmb3, Fmo3, Selenop, Stat3, Gripap1, Slc13a2, Pyroxd2, Gramd1b,
Ubr7, Miga2, Prelid1, Espn, Psma6, Xylb, Rps6kl1, RGD1565889, Mfn1, Npm1, Atp6v1f, Lama1, Dstn, Chd1l, Sdhb, Cox5a, Acp5, Atp5pb, Tm9sf1, Mrpl18

Down-regulated or lower (280):
Aadat, Abhd14b, Abhd17c, Acat1, Acox1, Acsl3, Acsm2, Acta2, Acy1, Adora3, Adprs, Agxt2, Akr1a1, Akr7a3, Aldh6a1, Anp32a, Anpep, Apcs, Apoe, Aspa, Atf3, Atp5f1c, Atp5f1d, Atp5mc3, Atp6v0b,
Atp6v0e2, Atp6v1c1, Atrnl1, Banf1, Bdh2, Bkgd, Bnip3l, Btbd1, Btf3, Btg2, C18h18orf32, C20h6orf136, Calml4, Camk2n1, Cd302, Cd63, Cd74, Cdc42, Cdip1, Cela1, Ces1c, Ces1e, Cfl1, Chd4, Cisd1,
Clp1, Cltrn, Clybl, Cmbl, Cmpk1, Cndp1, Cnot8, Coa5, Col4a1, Col4a5, Col6a3, Coprs, Cox14, Cox19, Cox7a2l, Crat, Crb3, Crtap, Crym, Ctdsp1, Cul3, Cuta, Cx3cl1, Cxcl12, Cxcl16,
Cxxc5, Cyb5a, Cycs, Cyp2e1, Dao, Dcxr, Dio1, Dock8, Dpp4, Dram2, Dus1l, Dusp7, Echdc2, Egf, Eln, Fads1, Fbln5, Fbxo9, Fbxw5, Fhl2, Fmo1, Fn3k, Folr1, Fos, Fth1,
Fuom, Fxyd2, G0s2, Galnt11, Gatm, Gdi2, Glb1, Glod5, Gpm6a, Gprc5c, Grhpr, Gsta3, Gstp1, Gstt3, Haao, Hao2, Hmga2, Hmgn1, Hnmt, Hnrnpm, Hrg, Hsbp1, Hspa5, Hspa8, Iah1,
Id3, Igfbp2, Igfbp5, Igsf11, Il33, Inhbe, Inmt, Ivns1abp, Jun, Kank1, Kcna2, Kgd4, Kiaa1191, Kifc1, Kmo, Krt7, Lactb2, Larp4b, Ldhb, Lgals3bp, Lhpp, LOC100125365, LOC100910973, LOC103690178, LOC302085,
LOC685548, LOC690109, Lrpap1, Ltbp4, Maf1, Marchf6, Marcks, Mbd3, Mcrip2, Me1, Mgat4b, Micos10, Mpc1, Mrpl15, Mrpl16, Mrpl28, Mrps12, Mrps23, Mrps5, Msrb1, Mtarc2, Myadm, Ncbp1, Ndel1, Ndufa3,
Ndufb8, Ndufs7, Nfib, Nid2, Ninj1, Nipsnap1, Nlgn2, Nme2, Nme3, Nptxr, Nrep, Ntmt1, Osgin1, Pabir1, Pacc1, Pah, Palm2akap2, Papss1, Pcbp1, Pcca, Pccb, Pcolce, Pecr, Pfdn1, Pfdn5,
Pgcka1, Pkig, Plbd2, Popdc2, Prc1, Prdx1, Prkra, Prlr, Prodh2, Prph, Prxl2b, Psat1, Psme1, Psph, Ptcd3, Rab29, Rab5a, Rab5if, Rbp1, Ren, RGD1564906, Rhoc, Rnf10, Rnf5, Rpl12,
Rps17, Rps3a, RT1-Da, S100a16, Sat2, Scnm1, Scoc, Selenof, Sert1, Sf3b2, Skap2, Slc22a12, Slc22a18, Slc22a2, Slc25a30, Slc25a45, Slc39a8, Slc3a1, Slc6a18, Smad5, Smim14, Snrpb, Snx6, Sod1, Sostdc1,
Sparc, Spp2, Ssr2, Stmp1, Sub1, Sult1c2a, Sumo3, Tacr1, Tagln, Tagln2, Tardbp, Tff3, Thnsl2, Tmem147, Tmem205, Tmlhe, Tnc, Tpcn1, Trappc1, Tsc22d1, Tubb4b, Tubb5, Txn1, Ubl3, UGT1A6,
Umod, Usp3, Vps29, Zfp36l1, Zfp36l2
